# Rat diaphysealfemoralcallus 6 weeks vs 52 weeks GDS1995 aging:116

Organism: Rattus norvegicus
Source: Enrichr library Aging Perturbations from GEO
Set type: genes differentially expressed between older and younger samples
Resource: http://www.ncbi.nlm.nih.gov/geo/

Up-regulated or higher (379):
Tmed2, Acta2, Actn2, Nedd4, Crispld2, Ckmt2, Tpi1, Smpx, Morf4l2, Zfp36, Rpl6, Tnni1, Fabp4, Vim, LOC100233206, Dnaja4, Ptms, Junb, Slc4a3, Gnb2, Pgam2, LOC687048, Tmbim6, Hdlbp, Fmod,
Igfbp6, Ece1, Cs, Gapdh, Mdh2, Myh7, Anxa2, Ucp2, Pygm, Sdc2, Ankrd1, Ninj1, Psmd2, Lgals1, Nol3, Bsg, Stk10, Nbl1, Klk1, Rrad, Slc25a3, Emp1, Hyal2, Higd2a, Flot1,
Tubb5, RT1-Ba, Slc25a1, Ybx3, Vmp1, Tmem59, Calu, Taf6, Got2, Bin1, Ccng1, Myl1, Rpl28, Rps2, Olr1469, Fau, Itm2b, Hspb6, Rps10, Arf5, Cox8b, Cav1, Selenow, Fxyd1, Atp2a1,
Rpl10, Tagln, Postn, Gaa, Sparcl1, Ddx3x, Hspb1, Jph2, Tnnt3, Ppp2r1a, Ddr1, Serping1, Slc25a4, Pdlim3, LOC100361879, Ctsd, Atp5f1e, Dcaf6, Mybpc1, Lep, RT1-Db1, Akr1a1, Rpl3l, LOC366772, Gda,
Sqstm1, Calr, Cd81, Tjp1, Rps3, Mfge8, Ndufv2, Taf10, Gnas, Tcap, Rpsa, LOC100362110, Des, Rpl19l4, Casq1, Myog, Helz, Nsfl1c, Rab12, Sod1, Auh, Copz1, Plpp1, Myl6, Runx1,
Tnc, Thbs4, Actg1, Camk2b, Myh6, Aldh1a1, Itgb1, Vat1, Dusp1, Tnnc2, Rara, Rab10, RT1-Bb, Napa, Dad1, Dynlrb1, Akt1, Eif4a2, Scd, Uqcr11, Itga7, Rpl9, Rps9, Mmp14, Sdha,
Kars1, Sec61a1, Nphp1, Rnh1, RT1-DOa, Tpm1, Zfp106, Ctbp1, Tnni2, Pdha1, Pfn1, Ndrg2, Rpl22, Aldh1a7, Ubc, Mapt, Ldha, Asph, Crtap, Tmem255b, Gabarap, Pcolce, Eef2, Hmox1, Sirt2,
Gas6, Ckm, Fn1, Rpl7a, Grina, LOC683399, Atp5f1b, Idh2, Eif5b, Casq2, Ca3, Slc29a1, Cacng1, Ibsp, Vdac1, Ctsl, Rpl12, Mpc1, Mt2, Pkia, Capn1, Edf1, Paics, Cd74, Alas2,
Mycbp2, Sncg, Pdk2, Fabp6, Tmed10, Cox6a2, Aqp1, C1s, Tpsb2, Lgals9, Mgp, Smim12, Tcn2, Pgm1, Egr1, LOC361942, C1r, Lpl, C4b, Fos, Eno3, Bgn, Acta1, Rabac1, Mif,
Tmt1b, Ptov1, Plin2, Csrp3, Arfgap2, Rplp0, Atp2a2, Psmb5, Txn2, Mrfap1, Vps4a, Pmepa1, Ehd4, Ifitm3, Raf1, LOC501503, App, Csrp2, Capns1, Serinc1, LOC499355, Mcpt1, Cpt1b, Myl2, Clu, Myl4,
Maz, Ftl1, Vcp, Aph1a, Pfkm, Ak1, Mylk2, Hba-a3, Tnfrsf1a, Cox4i2, Timp2, Asb2, Ldb3, RT1-CE16, Pdyn, Glul, Rps19, Txnip, Myl12a, P4hb, Fasn, Gpc1, Arf1, Gyg1, Gsta1,
Cd59b, Csde1, Map1lc3a, Iqsec1, Tecr, Eif2b2, Crip2, Cd151, Nexn, Ptp4a1, Arpc4, OLR1696, Psmd11, Acadm, Mybpc2, Svil, Hadhb, Plekhm2, Gns, Ralgds, Prkcg, Plec, Nfyc, Dab2, Kcnj11,
Ctsb, Loxl1, Flnc, Pip4p1, Ube2b, Rpl27, Ampd1, Aebp1, Chrna1, Pkm, Crp, Cryab, Nucb1, Dnajb5, Psap, Apoa4, Mapkapk2, Ccl2, Ppp1ca, Trim54, Eif3b, Ldhb, Timp1, RT1-Da, Klhl41,
Mdh1, Col3a1, Apoe, Lamc1, Gpx4, Myf6, Acadl, Cacna1s, Nr4a1, Eef1a2, Neb, Nek7, Scn1b, Lipe, Tpsab1, Unc50, Rcn3, Acaa2, Colq, Myl3, Hsp90ab1, Aldoa, Mt1a, Eno1, Aldh2,
Pvalb, S100a4, H19, LOC100366233, Cma1, Aprt, Arf4, Uaca, Fabp3, Cdc37, Tuba1c, Plau, Csrp1, Psme1, Myl11, LOC100363671, Actc1, Oaz1, Fth1, Pebp1, Slc25a11, Ube2j2, Sdc4, RGD1562409, Nnt,
Thrsp, Rhob, LOC257642

Down-regulated or lower (220):
Srgn, Rps16, Col12a1, S100a9, Tsc22d1, Rpl15, Tuba1a, Bnip3l, Rpl13a, Cdk4, Sfpq, Nrgn, Mt3, Rack1, Tmsb4x, Hbbl1, Smarcd2, Atp5po, Slc40a1, Lypd8l1, Np4, Slc4a2, Rps12, Becn1, Gpx1,
Rpl17-ps1, Hmgb2l2, Fen1, Cox6b1, LOC100361259, Dut, Cst3, Rps27a, Rsad2, Spp1, Rpl30, Cd63, Cpe, Naca, Rps11, Septin5, Pf4, Ptp4a2, Hbb-b1, Casp2, Stmn1, Acp5, Nup210, Prg2, Snrpel1,
mt-Co2, Kctd13, Cd72, Hnrnpa3, Rps25, Akap12, Itga2b, Kiaa0040, Plekho1, Prdx2, Hsp90aa1, Gas5, Defa5, Rpl14, Hmbs, Tf, Hmgb1, Rpl41, Eef1a1l2, RGD1564318, Pdia3, Pnrc2, Grn, Cd53, Ybx1,
Emb, Cox4i1, Rps29, Id2, Rab11fip3, Ddx39a, LOC100363434, Sub1, Cox6a1, Rps18, Ddx46, Cd24, Rps3a, Atp1b3, RT1-A2, Rpl23a-ps20, Rpl8, H2az2, Tuba1b, Tspan3, Fyn, S100a8, Zfand6, B4galt6,
Bglap, Rplp2, Alox15, Ndufc2, Btg1, Rps4x, Eed, Ppia, Ptma, Tfrc, Mmp9, Serpinh1, Rps21, Pomp, Mmp16, Rps8, Col1a1, Fuca1, Capn6, Eif4g2, Myl12b, Rps23, Gstm2, Ptpn6, Pcna,
Nfkb1, Lcn2, Rpl27a, Ywhab, Rpl10a, Hdac2, Sdcbp, Nktr, Hspa5, Myh4, Ptprs, Sparc, Ca2, Nme2, Cyba, mt-Atp6, Grb10, Hspd1, Mcpt8l2, Ywhah, Ptgis, mt-Nd4, P4ha1, Ap2m1, LOC100362049,
mt-Co3, Cbx1, Pabpc4, Ctsk, Ptn, Npm1, HBA1, Gnai3, Ncoa4, Slfn2, Mmp13, Top2a, Rpl26, Mcm6, Rpl17, Snrnp70, Ppib, Gng10, Srsf5, Sec62, Ckb, Stk38, Coro1a, Ezr, H2az1,
Gusb, Rpl24, Tmsb10, Prss35, Ccnl1, Nxf1, Ceacam4, Serinc5, Rpl11, Hnrnpab, mt-Cytb, Rap1b, Rpl5, Col11a1, Metrnl, Hnrnpf, Atp2a3, Capg, Col2a1, Zfp36l1, Metap2, Tpst2, Epb41, mt-Co1, Hnrnpk,
Rpl18a, mt-Nd1, Atp6v1a, Rad18, Alad, Lyz2, Igfbp3, Pik3cd, Col5a2, Col1a2, Nme1, Atp6v0c, Ratnp-3b, Cycs, Hmgb2, Pdia6, Rps6, Omd, Cstb, Mcpt8l3, Cox7a2

Study: GDS1995
